Markers Present In Pvalb Tpbg GABAergic Neurons PMID26727548
Mus musculus, Enrichr library HDSigDB Mouse 2021

Study: PMID:26727548
Set type: gene signatures collected for Huntington's disease research
Resource: https://www.hdinhd.org/

Genes (12):
Aloxe3 Bdnf Calb1 Col25a1 Ednrb Etv1 Fosb Il1rapl2 Kit Tacr3 Thsd7a Tll1
